# Fenipentol

Organism: Homo sapiens
Source: Enrichr library LINCS L1000 Chem Pert Consensus Sigs
Set type: genes differentially expressed after treatment with a drug or compound
Resource: https://maayanlab.cloud/sigcom-lincs/#/Download

Up-regulated or higher (244):
AADAC ABAT ABCA12 ABHD6 ACBD3 ADAM9 ALDH1A3 AMIGO2 ANKMY2 AOX1 APPL2 ARHGAP6 ATF5 ATG3 ATP10D BASP1 BBS10 BCHE BLNK CALML5 CAMK1 CAPRIN2 CASK CCNG2 CD36
CDC14B CDK14 CDK5R1 CDK8 CDKN3 CEBPA CERK CHFR CHL1 CLEC7A CLGN CLIC3 COL4A5 COL9A2 CPE CRISPLD2 CSF2RB CSPG5 CSRP2 CTSK CX3CR1 DAAM1 DACT1 DEGS1 DES
DMD DNAJA3 DSC1 DUSP3 DYNLT1 EED EFNB2 ELK3 ELOVL4 ENTPD4 F13A1 F3 FAM162A FAM168A FAM216A FERMT2 FGL2 FHOD3 FILIP1L FKBP11 FLG FLNC FOXF2 FXYD6 GALNT11
GATM GC GEM GHR GNG10 GNG11 GNG12 GPM6B GPR137B GPR65 GPX1 GRAMD1C GREB1 GSTT2 GULP1 GZMA GZMK HAL HBB HDHD5 HEXB HOPX HSDL2 HSPB8 IDH1
IFI6 IGF2BP3 IGFBP1 IGSF3 IL11RA IRF8 ISG15 JCHAIN KAT2B KLK2 KLK3 KRAS KRT10 LAMC1 LEF1 LGALS2 LGMN LGR5 LOXL2 LRRN3 MAF MAGEA1 MAGEA3 MAGEH1 MALT1
MAP4K3 MAPK1IP1L MATN2 MDK MFAP3L MGAT2 MME MRPS16 MSMB MXRA7 MYCBP NEFH NELL2 NKG7 NT5E ODC1 OGG1 P2RY14 P3H2 PACSIN2 PAGE4 PAK1IP1 PCDH17 PCNX4 PCOLCE2
PDGFC PDLIM3 PHLDA1 PID1 PIKFYVE PKIA PLA2G2A PLBD1 PLEK PLEKHA5 PLGRKT PLPP1 PLPPR4 PNMA2 PPP1R2 PPP1R3C PRKCA PRKD1 PSCA PTCH1 PTN PTPRE RAB15 RAB20 RAB29
RAP2A RASGRP2 RASSF4 RDH11 REEP1 REV3L RLN1 RNASE6 ROBO1 RSBN1 RTN1 S100P SACS SAMD4A SCML1 SCRG1 SCUBE2 SLC24A3 SLC30A1 SLC35F2 SLC4A4 SLURP1 SMUG1 SMYD2 SNAI2
SNX10 SNX7 SORBS1 SPON2 SRPX SSBP2 STK17A SUB1 SUCO TATDN2 TEFM TENM1 TEX10 TFPI2 TGFBI THUMPD1 TIGAR TM7SF2 TMEM100 TMEM255A TMEM268 TMT1A TMX4 TNC TNFSF4
TOMM34 TRIB2 TRIM9 TRMT13 TSPAN12 TUBB2B TWF1 TYRP1 UBL3 VCAN VOPP1 WASHC4 ZCCHC24 ZEB1 ZIC1 ZNF274 ZNF432 ZNF586 ZSCAN18

Down-regulated or lower (243):
A2M, ACD, ACTN4, ADM, AEBP1, AKR1C3, ALCAM, ALDH1A1, ALDH3A2, ANXA3, AP1S1, APLP1, ARHGEF3, ARPP19, ASPH, BSG, BSPRY, CA2, CA4, CALCRL, CAPNS1, CASP2, CBLB, CCL2, CCL20,
CD74, CDC42, CEACAM1, CERS2, CHEK1, CHGB, CHI3L1, CHMP4A, CHN1, CHPT1, CHST1, CLDN10, CLDN3, CLEC2B, CLIC5, CLIP3, CNOT4, COG5, COL1A1, COL1A2, COL8A1, COX6B1, CP, CPB1, CPD,
CRABP1, CREB3L2, CRIP1, CRLF1, CSTA, CTNND1, CTSZ, CTTN, CUX1, CXCL1, CXCL12, CXCL5, CYB5B, DCBLD2, DEPTOR, DHCR24, DHCR7, DHRS3, DMBT1, DUOX2, EEF2, EFHD1, EGR1, EIF3H, EIF4G1,
ELANE, EMP1, ENG, EPAS1, EPB41L2, EPCAM, ERBB4, ESRP1, FABP5, FAM171A1, FAR2, FBLN5, FLT1, FN1, FOLR1, FOSB, FOXC1, FTO, FXYD5, G3BP1, GAB2, GABRE, GABRP, GASK1B, GATA6,
GATAD2A, GLI3, GLUL, GNA11, GPI, GPRC5A, GPRC5B, GSTP1, GUCA2A, HEATR1, HGSNAT, HIPK3, HMG20B, HNRNPA0, HOXD1, HSF1, HSPH1, IFITM1, IFITM2, IFITM3, IFT122, INSR, IQCK, ITGA6, KAZN,
KCNK5, KLHL24, KRT19, KRT81, KYNU, LAMP3, LEFTY1, LMAN1, LRP2, LRP5, LTBP2, LTF, LXN, MALL, MAN1A1, MAN2B1, MAP1A, MAP7, MARCO, MBD2, MCOLN1, MET, MEX3D, MFGE8, MMP7,
MRPS30, MTUS1, MUC16, MUC4, MYO1E, MYO5C, MYOF, MZT2A, NDNF, NEBL, NFASC, NHERF1, NME4, NTRK2, OSBPL1A, OXA1L, PARVA, PDCD4, PDCD6IP, PDK4, PIP, PIP4K2C, PKP2, PKP4, PLEKHA1,
PLPP2, PLXND1, PNPLA6, PODXL, POLR2I, PON3, PPFIA1, PROM1, PRTN3, PTBP1, PTBP3, PTGS2, QDPR, RAPGEF5, RFTN1, RGCC, RRM1, S100A14, SELENOP, SEMA3B, SERPINA5, SF3A2, SFRP1, SH3YL1, SHB,
SHTN1, SINHCAF, SLC26A3, SLC27A2, SLC27A6, SLC2A3, SLCO3A1, SLPI, SORBS2, SPINT2, SQLE, ST14, STXBP2, SVIL, TALDO1, TBCB, TCIM, TECR, TENT5A, TFCP2L1, THBS2, TICAM1, TLE5, TLK2, TLR4,
TM4SF1, TMOD3, TPD52L1, TPM4, TULP4, UBAP2, UBR5, USP9X, VPS28, VTCN1, VWF, WASHC5, WFDC2, WT1, XRCC5, YME1L1, ZBTB16, ZNF146
